# usnic-acid

Organism: Homo sapiens
Source: Harmonizome dataset LINCS L1000 CMAP Chemical Perturbation Consensus Signatures
Set type: small molecule perturbation
Association: gene-small molecule associations by differential expression of gene following small molecule perturbation
Measurement: gene expression by L1000 assay

Increased expression (2):
- USP6NL (USP6 N-terminal like)
- EPHB2 (EPH receptor B2)

Decreased expression (4):
MTA1, ZNF586, MIA2, TRMT44
